ZPBP
Homo sapiens, Enrichr library LINCS L1000 CRISPR KO Consensus Sigs

Set type: genes differentially expressed after knockdown, knockout, mutation or overexpression of the named gene
Resource: https://maayanlab.cloud/sigcom-lincs/#/Download

Up-regulated or higher (246):
ABI2, ACP6, ACTN2, ADGRE1, ADI1, ADORA2B, AK4, AKR1B10, ALDH1A3, ALDH3B1, ALOX5AP, ANO10, ANXA1, ANXA2, ANXA3, APOBEC3B, APOC1, AREG, ARHGAP15, ARPC5, ARRB2, ASNS, ATF3, ATP1A2, ATP5F1C,
BATF3, BCL2A1, BST2, C3, C5AR1, CAPG, CASP8, CAV2, CCK, CCL20, CCNB1IP1, CD3D, CD48, CD59, CD74, CD86, CDC123, CFB, CFI, CHI3L2, CHMP1B, CIAO2B, CKM, CLDN8, CRYAB,
CSF2RA, CSRP3, CST7, CSTA, CTSC, CTSS, CX3CR1, CXCL1, CXCL5, CXCL8, CYP1A1, DEFB1, DHRS3, DMD, DNAJB1, DNAJB9, DOK5, DRC9, DYRK4, EFEMP1, EGR2, EGR3, ELF3, ELL2, EMP1,
EREG, ETHE1, EVI2A, F3, FABP7, FCGBP, FEZ1, FOLR1, FOSL2, FPGS, FXYD3, FXYD5, GABRP, GAP43, GBP1, GDI2, GFAP, GPR183, GPR65, GPRC5A, GPX1, GYPC, HAUS4, HBEGF, HIKESHI,
HLA-B, ID3, IFI16, IFI27, IFI44, IFI44L, IFI6, IFIT1, IFIT3, IFITM3, IFNGR1, IKBKE, IL1A, IL1RAP, IL1RN, IL32, ISG15, JAG1, JPT1, KLHL41, KLK10, KLK8, KMO, KRT13, KRT14,
KRT15, KRT17, KRT19, KRT23, KRT5, KRT6A, KRT7, KYNU, LCN2, LGALS1, LGALS3, LGALS3BP, LIF, LMO4, LPAR6, LSM1, LST1, LTF, LY6D, LY96, MAL, MAP3K7CL, MAT2B, MB, MDK,
ME2, MMP7, MRPS16, MS4A3, MUC16, MUC5AC, MX1, MYBPC1, MYH2, MYL1, MYL12A, MYL2, MYOM2, MYOT, MYOZ2, NCF2, NCF4, NDFIP1, NMB, NMI, NQO1, OAS1, OAS2, OPTN, PADI2,
PDE4B, PDZK1IP1, PEA15, PEG3, PHLDA1, PI3, PLAC8, PLAUR, PLEK2, PLEKHB1, PLGRKT, PLIN3, PLSCR1, PMP2, POPDC3, PPP1R15A, PPP3CB, PTHLH, PTPRZ1, RAB11FIP1, RBM3, RBP1, REEP5, RELB, RGCC,
RNF167, RPL26, RPL35, S100A10, S100A2, S100A7, S100A8, S100A9, SAT1, SDC4, SELENOW, SELL, SERPINA3, SERPINB1, SERPINB2, SERPINB8, SH3GLB1, SLC16A1, SLC22A4, SLC2A3, SLN, SLPI, SMPX, SPRR3, SRPX2,
STAR, STK17A, TACSTD2, TAGLN2, TARBP1, TCN1, TF, THYN1, TM4SF1, TNFSF10, TNNC1, TPM4, TREM1, TRIM22, TRIP6, TSPAN6, TSPAN8, TTN, TUBB2A, UBE2L6, WFDC2

Down-regulated or lower (246):
ABCC1 ABCC5 ABHD2 ACKR3 ACSL1 ADCY9 ADGRA3 ADGRF5 ADIRF AEBP1 AFF1 AGR2 AKAP8L AKR1C3 AKR7A2 AKR7A3 ANGPTL2 ANKRD11 ATMIN ATP2A3 ATP5ME ATP8A1 BAG6 BANP BAZ2A
BRD2 BRD4 BTG1 CALD1 CBX1 CDC42EP3 CDH11 CDIPT CEBPZ CEP350 CGA CHGB CLCN7 CLGN COBLL1 CPE CPS1 CPT1A CREBBP CRISPLD2 CTBP2 CTSA CUX1 CXCL14 CYFIP2
DAAM2 DACH1 DDAH1 DDC DEGS1 DHRS11 DHX15 DLC1 DNAJA3 DNMT1 DNMT3B DOCK9 EFNB2 EIF4G3 EML3 EMP2 ENPP1 ENPP2 EPHB2 EPHX2 ERG ESRP1 EXPH5 FADS2 FAM120A
FAM13A FARP1 FASN FGFR3 FOXF1 FUBP1 GAA GABRB3 GAL GATA2 GNA11 GNAS GOLGA8A GOLIM4 GPNMB GREM1 GSE1 GTF3C1 GUCY1A1 HERC1 HERC2 HMGB3 HNRNPA3 HNRNPR HOXC10
HOXC6 HPCAL1 HSD17B2 IGHMBP2 IMPA2 INPP5A INSR IRAK1 IRS1 ITPR3 KANK2 KBTBD11 KIAA0930 KMT2A LAMA5 LAMB1 LAMP5 LGR4 LPCAT1 LPIN1 LRP2 LRP5 LRPPRC LRRFIP1 LSS
LUC7L3 MAF MAP3K5 MAP7 MAZ MDC1 MED13L MFHAS1 MGLL MGRN1 MID1 MPHOSPH9 MRPS30 MTCL1 MYO1D NAA15 NBPF10 NDNF NDRG1 NFATC1 NFATC3 NFKBIE NINL NOAZFP NPY
NTS PAX5 PCDH9 PCK1 PDGFD PDK3 PDPK1 PDXDC1 PDZRN3 PHACTR2 PHF1 PLCB3 PLEKHM1 PLK1 PLPP3 PLXNC1 PLXND1 PNISR PNN POLG2 PPP3CA PRKACB PRPF8 PUM1 QPCT
RABEP2 RAPGEF5 RASA4 RBBP6 RETREG2 REV1 RGS5 RYBP SAFB2 SCAF4 SCGN SCUBE2 SDC2 SEC62 SEMA6A SEPHS2 SERINC5 SFTPC SIDT2 SLC16A6 SLC27A2 SLC29A1 SLC35D1 SLC38A1 SLC39A8
SLC3A1 SLC7A8 SLCO4A1 SLIT2 SLTM SMAD7 SMARCC2 SNRNP200 SNX1 SPAG5 SRRM2 STAP2 STC1 STK25 STUB1 SYNE1 SYNJ2 TBC1D16 TBL1X TBX3 TENT4A TENT5A TFF1 TIMP3 TMEM176B
TMSB15A TOB1 TOX3 TPD52 TPP1 TPSAB1 TPSB2 TSC2 TSPAN4 TTC39A TXLNA UBR4 UGT2B17 USP7 UTRN VCAM1 WDTC1 XPO6 ZCCHC14 ZDHHC11 ZMIZ1
